Organism: Homo sapiens
Source: Harmonizome dataset CMAP Signatures of Differentially Expressed Genes for Small Molecules
Set type: small molecule perturbation
Association: gene-small molecule associations by differential expression of gene following small molecule perturbation
Measurement: gene expression by microarray

Increased expression (99):
ABCC1, ACAA2, ACSL4, ADISSP, ADM2, AMIGO2, ANGPTL4, ANKRD27, ATP13A3, B4GALT4, BICRA, C2CD2L, CBX5, CD302, CDC25A, CHST11, CIAO1, CITED2, CPE, CRIM1, CRY1, CSF2, CSN2, CYLD, DAXX,
DMWD, DST, E2F5, EFNB3, EIF1, EIF3A, EPOR, FA2H, FABP4, FCAR, GNA11, HUS1, IL1B, INTS6, IRS2, ITGB5, ITSN1, JUN, KLHL20, LPIN1, MACROH2A2, MAGOHB, MED28, MED4, MOB3B,
MTF1, MZF1, NOL6, NPAT, OAS1, OMD, PALB2, PC, PLIN2, POGZ, POLR1E, POLR1F, POMT2, POP1, PPM1F, PPP1R17, PPP2R3A, PRELID3B, PRKCD, PRPF39, PSMC6, PSPH, PTGER2, PTPRT, RAD54L,
RBKS, RFPL2, RHOB, RNF141, RRS1, SEC23B, SIRT6, SLC23A2, SLC25A24, SLC45A2, SMAD6, SNTB1, SPRED2, STC2, SUPT7L, TGFA, TGM2, TMPRSS5, TMSB15A, TNFRSF21, TRIM58, TUBA4B, USF2, VEGFA

Decreased expression (97):
- ACVRL1 (activin A receptor like type 1)
- ADAMTS1 (ADAM metallopeptidase with thrombospondin type 1 motif 1)
- AHDC1 (AT-hook DNA binding motif containing 1)
- ARHGEF10L (Rho guanine nucleotide exchange factor 10 like)
- ASAP3 (ArfGAP with SH3 domain, ankyrin repeat and PH domain 3)
- ASIP (agouti signaling protein)
- B3GNT4 (UDP-GlcNAc:betaGal beta-1,3-N-acetylglucosaminyltransferase 4)
- BDH1 (3-hydroxybutyrate dehydrogenase 1)
- BSCL2 (BSCL2 lipid droplet biogenesis associated, seipin)
- CA5A (carbonic anhydrase 5A)
- CCDC71 (coiled-coil domain containing 71)
- CCN2 (cellular communication network factor 2)
- CD1A (CD1a molecule)
- CD5 (CD5 molecule)
- CFAP70 (cilia and flagella associated protein 70)
- CHRM4 (cholinergic receptor muscarinic 4)
- COL5A2 (collagen type V alpha 2 chain)
- CRISPLD2 (cysteine rich secretory protein LCCL domain containing 2)
- CRYGD (crystallin gamma D)
- CWF19L1 (CWF19 like cell cycle control factor 1)
- DBNDD1 (dysbindin domain containing 1)
- DCSTAMP (dendrocyte expressed seven transmembrane protein)
- DEF6 (DEF6 guanine nucleotide exchange factor)
- EGLN3 (egl-9 family hypoxia inducible factor 3)
- ERN2 (endoplasmic reticulum to nucleus signaling 2)
- FAM153A (family with sequence similarity 153 member A)
- FOXD1 (forkhead box D1)
- FZD8 (frizzled class receptor 8)
- GAL3ST4 (galactose-3-O-sulfotransferase 4)
- GALNT14 (polypeptide N-acetylgalactosaminyltransferase 14)
- GALR3 (galanin receptor 3)
- GATA1 (GATA binding protein 1)
- GBA1LP (glucosylceramidase beta 1 like, pseudogene)
- GJA9 (gap junction protein alpha 9)
- GLDC (glycine decarboxylase)
- GSDMD (gasdermin D)
- H2BC10 (H2B clustered histone 10)
- H4C11 (H4 clustered histone 11)
- HIRIP3 (HIRA interacting protein 3)
- HMG20A (high mobility group 20A)
- HSPB7 (heat shock protein family B (small) member 7)
- KCNK12 (potassium two pore domain channel subfamily K member 12)
- KCNQ3 (potassium voltage-gated channel subfamily Q member 3)
- KCNS1 (potassium voltage-gated channel modifier subfamily S member 1)
- KIFAP3 (kinesin associated protein 3)
- KRT15 (keratin 15)
- LGALS13 (galectin 13)
- LGR5 (leucine rich repeat containing G protein-coupled receptor 5)
- LOC441601
- LYPD3 (LY6/PLAUR domain containing 3)
- MAGEA3 (MAGE family member A3)
- MELTF (melanotransferrin)
- MICALL2 (MICAL like 2)
- MINDY3 (MINDY lysine 48 deubiquitinase 3)
- MLN (motilin)
- MSRB1 (methionine sulfoxide reductase B1)
- MYL3 (myosin light chain 3)
- NALF1 (NALCN channel auxiliary factor 1)
- NEUROD4 (neuronal differentiation 4)
- NFKBIL1 (NFKB inhibitor like 1)
- ONECUT2 (one cut homeobox 2)
- OR1G1 (olfactory receptor family 1 subfamily G member 1)
- PACSIN3 (protein kinase C and casein kinase substrate in neurons 3)
- PARM1 (prostate androgen-regulated mucin-like protein 1)
- PCDHB6 (protocadherin beta 6)
- PFAS (phosphoribosylformylglycinamidine synthase)
- PIGN (phosphatidylinositol glycan anchor biosynthesis class N)
- PIK3C2B (phosphatidylinositol-4-phosphate 3-kinase catalytic subunit type 2 beta)
- PKD2L1 (polycystin 2 like 1, transient receptor potential cation channel)
- PLK2 (polo like kinase 2)
- PPARG (peroxisome proliferator activated receptor gamma)
- PPP4C (protein phosphatase 4 catalytic subunit)
- PRKRIP1 (PRKR interacting protein 1)
- PTX3 (pentraxin 3)
- PWP2 (PWP2 small subunit processome component)
- RNASEL (ribonuclease L)
- S100PBP (S100P binding protein)
- SFTPA2 (surfactant protein A2)
- SH3GLB2 (SH3 domain containing GRB2 like, endophilin B2)
- SIX1 (SIX homeobox 1)
- SLC50A1 (solute carrier family 50 member 1)
- SLC68A1 (solute carrier family 68 member 1)
- SLC6A3 (solute carrier family 6 member 3)
- SMA4
- STARD8 (StAR related lipid transfer domain containing 8)
- STAT5A (signal transducer and activator of transcription 5A)
- SULT2B1 (sulfotransferase family 2B member 1)
- TET3 (tet methylcytosine dioxygenase 3)
- TEX13B (testis expressed 13B)
- TMEM156 (transmembrane protein 156)
- TMEM204 (transmembrane protein 204)
- TNFSF13 (TNF superfamily member 13)
- VPS9D1 (VPS9 domain containing 1)
- WDR5B (WD repeat domain 5B)
- ZMYM3 (zinc finger MYM-type containing 3)
- ZNF385D (zinc finger protein 385D)
- ZNF654 (zinc finger protein 654)

Gene list: rosiglitazone-430
